# Prestwick-1085-6131

Organism: Homo sapiens
Source: Harmonizome dataset CMAP Signatures of Differentially Expressed Genes for Small Molecules
Set type: small molecule perturbation
Association: gene-small molecule associations by differential expression of gene following small molecule perturbation
Measurement: gene expression by microarray

Increased expression (97):
- MIP (major intrinsic protein of lens fiber)
- GPR137 (G protein-coupled receptor 137)
- COL1A2 (collagen type I alpha 2 chain)
- ACAN (aggrecan)
- SYNJ2 (synaptojanin 2)
- WDR55 (WD repeat domain 55)
- PFKFB4 (6-phosphofructo-2-kinase/fructose-2,6-biphosphatase 4)
- ESR1 (estrogen receptor 1)
- CTDSPL (CTD small phosphatase like)
- PHLDA1 (pleckstrin homology like domain family A member 1)
- POLL (DNA polymerase lambda)
- NKTR (natural killer cell triggering receptor)
- MINK1 (misshapen like kinase 1)
- YLPM1 (YLP motif containing 1)
- CCND1 (cyclin D1)
- CFAP69 (cilia and flagella associated protein 69)
- PRLR (prolactin receptor)
- HLF (HLF transcription factor, PAR bZIP family member)
- TF (transferrin)
- FOXG1 (forkhead box G1)
- RFC1 (replication factor C subunit 1)
- SPHK2 (sphingosine kinase 2)
- CD1A (CD1a molecule)
- IGHG1 (immunoglobulin heavy constant gamma 1 (G1m marker))
- DUSP7 (dual specificity phosphatase 7)
- PSEN2 (presenilin 2)
- DNAJA4 (DnaJ heat shock protein family (Hsp40) member A4)
- GLT8D2 (glycosyltransferase 8 domain containing 2)
- CES3 (carboxylesterase 3)
- PLD2 (phospholipase D2)
- CEP250 (centrosomal protein 250)
- SNN (stannin)
- MUC5AC (mucin 5AC, oligomeric mucus/gel-forming)
- IQSEC1 (IQ motif and Sec7 domain ArfGEF 1)
- PADI1 (peptidyl arginine deiminase 1)
- KCNG1 (potassium voltage-gated channel modifier subfamily G member 1)
- ADAM17 (ADAM metallopeptidase domain 17)
- TYRO3 (TYRO3 protein tyrosine kinase)
- ZNF76 (zinc finger protein 76)
- CACNG5 (calcium voltage-gated channel auxiliary subunit gamma 5)
- SP1 (Sp1 transcription factor)
- SRC (SRC proto-oncogene, non-receptor tyrosine kinase)
- FOXO1 (forkhead box O1)
- TUBG2 (tubulin gamma 2)
- SLAMF7 (SLAM family member 7)
- STON1 (stonin 1)
- MMP15 (matrix metallopeptidase 15)
- EPB41L5 (erythrocyte membrane protein band 4.1 like 5)
- PRB1 (proline rich protein BstNI subfamily 1)
- SPTAN1 (spectrin alpha, non-erythrocytic 1)
- HES1 (hes family bHLH transcription factor 1)
- HUS1 (HUS1 checkpoint clamp component)
- AAGAB (alpha and gamma adaptin binding protein)
- P4HA2 (prolyl 4-hydroxylase subunit alpha 2)
- DOCK6 (dedicator of cytokinesis 6)
- NR3C2 (nuclear receptor subfamily 3 group C member 2)
- ZMYND11 (zinc finger MYND-type containing 11)
- ZBTB20 (zinc finger and BTB domain containing 20)
- NTRK2 (neurotrophic receptor tyrosine kinase 2)
- KCND3 (potassium voltage-gated channel subfamily D member 3)
- CA5B (carbonic anhydrase 5B)
- HNRNPA3P1 (heterogeneous nuclear ribonucleoprotein A3 pseudogene 1)
- MKRN3 (makorin ring finger protein 3)
- SWAP70 (switching B cell complex subunit SWAP70)
- CREM (cAMP responsive element modulator)
- PLAT (plasminogen activator, tissue type)
- DNMT3A (DNA methyltransferase 3 alpha)
- EFNA5 (ephrin A5)
- KRT13 (keratin 13)
- EFNA3 (ephrin A3)
- TNFAIP1 (TNF alpha induced protein 1)
- FAM120C (family with sequence similarity 120 member C)
- CSRP2 (cysteine and glycine rich protein 2)
- TRPC2 (transient receptor potential cation channel subfamily C member 2 (pseudogene))
- CFAP410 (cilia and flagella associated protein 410)
- RBPMS (RNA binding protein, mRNA processing factor)
- CD80 (CD80 molecule)
- GTPBP1 (GTP binding protein 1)
- KLHL36 (kelch like family member 36)
- THTPA (thiamine triphosphatase)
- ZNF286A (zinc finger protein 286A)
- TMCC1 (transmembrane and coiled-coil domain family 1)
- KCNIP1 (potassium voltage-gated channel interacting protein 1)
- PPP1R3C (protein phosphatase 1 regulatory subunit 3C)
- POU5F1B (POU class 5 homeobox 1B)
- GLRA1 (glycine receptor alpha 1)
- BCL6 (BCL6 transcription repressor)
- CCL22 (C-C motif chemokine ligand 22)
- CHRNB2 (cholinergic receptor nicotinic beta 2 subunit)
- SOX4 (SRY-box transcription factor 4)
- GRM1 (glutamate metabotropic receptor 1)
- SHOX2 (SHOX homeobox 2)
- H2AC13 (H2A clustered histone 13)
- BCL2L1 (BCL2 like 1)
- ACSM3 (acyl-CoA synthetase medium chain family member 3)
- EMILIN2 (elastin microfibril interfacer 2)
- TPMT (thiopurine S-methyltransferase)

Decreased expression (98):
GSPT2, GJA8, MRPL44, IRF2BP1, IFNA14, BHLHE41, MNX1, RAB3A, PAFAH1B2, FCGR1A, ERCC4, EYA3, FMO4, IL1RAPL2, ZNF345, ZNF137P, GFOD2, SPACA9, CPEB3, TUT1, IGLV1-44, GABRA4, PARP12, OR1G1, LIN7B,
GP6, LRFN4, POM121, GK3, TRABD, OMG, CPVL, MINAR1, DCAF17, EPHB4, TCTN1, CRYL1, LOC730101, IFIT2, GTF2A1, PNOC, RBFOX1, PPDPF, ERN2, PGBD5, C3orf18, PGAP4, PLCD1, RIN1, AQP9,
APOBEC2, PODNL1, ZNF428, ZNF354A, PRF1, SCUBE3, CTSV, HYAL3, LOXL3, RSPH14, APOBEC3C, ZIC3, RAP1GAP2, CHRNA10, SERPINI2, NKX3-2, GAA, RAB3IL1, ZNF574, INA, PIPOX, H1-6, C5AR1, WDR4, PDE12,
CRISPLD2, TCN1, LGALS4, TTLL1, H2AC14, HDAC7, SERPINE2, SIGLEC9, CDHR2, KIF17, ZKSCAN8, H3C8, TTC4, CLEC2D, OR7E47P, ALDH1B1, DZANK1, CRMP1, SULT1B1, ASGR2, PRKCZ, SLC3A1, P2RY11
